Set: Genes Changed By 0.32 Mg/Kg PDE10A Inhibitor In Cortex Of HdhQ175 Mice GSE89505
Species: Mus musculus
Database: Enrichr library HDSigDB Mouse 2021
Study: GSE89505
Set type: gene signatures collected for Huntington's disease research
Resource: https://www.hdinhd.org/

Genes (78):
Acp5, Aoah, Atp6v1b1, Bdh2, Brip1, Bst1, C2cd4a, C2cd4d, C3, Ccdc180, Ccer1, Cfap77, Dmbx1, Dmrta2, Efcab10, Egr4, Fmo4, Galnt2, Gbx2, Gc, Gchfr, Glipr1, Gucy1a2, Hjv, Hoxd1,
Hsd17b14, Ifne, Il1rn, Il22ra1, Itk, Kctd16, Lefty2, Lnpep, Lsm7, Ly6g6f, Mafa, Majin, Mc2r, Mmp8, Mns1, Mtfr2, Muc19, Nat1, Nox4, Npffr1, Odad2, Pinlyp, Pla2g2d, Prg2, Prss27,
Psmb11, Ptpn18, Rd3l, Rp1l1, Sack1g, Scand1, Shbg, Shcbp1, Six1, Skor1, Slc28a1, Slc6a16, Slfnl1, Sppl2c, Tbx5, Tcfl5, Tmem114, Tmigd1, Tnni2, Tpsb2, Tpte, Triml2, Ubash3a, Unc5cl, Vax1,
Wnt8a, Xkr4, Zcchc13
